Organism: Homo sapiens
Source: Harmonizome dataset NIBR DRUG-seq U2OS MoA Box Gene Expression Profiles
Set type: drug perturbation
Association: gene-drug perturbation associations by differential expression of gene following drug perturbation
Measurement: gene expression by RNA-seq

Increased expression (971):
CYP4F2 MT1E MT2A TIMP1 CLU DHRS2 MT1X IRGM CYP4F3 GAST STMN4 TMPRSS9 ISG15 SLC25A21 POLR2L CSF3 FAM89B ATP6V0B RPL28 RPL3L RPS5 LOC112694756 SQSTM1 PIKFYVE ATP1B2
SDC4 COX6A1 RPS18 CCDC85B TMEM205 JPT1 AVPI1 MMP10 TNFSF9 HBA2 VGF ZNRD2 RPL18 TRIM15 FSCN1 RHOF CCN2 PHLDA2 GPX4 BLVRB EEF1D FTCD GSTP1 MICA PCSK1N
UPP1 RIIAD1 ELOB CTSB CITED2 GRN PLK3 SERPINE1 C11orf86 HSPA1A NOSIP CHGA FLNC HPCAL1 GNB1L CDC20 UBB IFI30 MSRB1 OAZ1 EGFL7 PRPH2 CCL20 HLA-DMB NAA38
DNAH3 EHD1 ASMTL ANTKMT MAP2K3 CALY IFT22 SHD DYNLL2 SRXN1 CPA4 ARID5A PRR20G ATG101 SYNGR2 DNAJB1 UBA52 MAPK8IP2 RPS10 SYT5 RPL38 ATOX1 ACOT7 ZNHIT1 CKB
PLCD1 MT1F TIMP2 BOLA2B UNCX LMNA COXFA4L3 PUSL1 IER2 CDPF1 BCAS4 KLC3 RPL36 AAMDC SELENOM MRPL13 SLC25A39 HBA1 PNPLA2 RPL23 EGR4 CIAO2B POLR3H FBXL15 CIB1
RHOB ATP5F1D RNASEH2A CSRP1 CHST8 HMGA1 TTC9B VKORC1 S100A6 RRAS ELOF1 SNX8 KRT17 RPL18A RPS15 AREG PI3 ROGDI CALN1 TCN2 MAPT FXYD1 PIM3 RPLP2 RNASEK
RPS2 THEM6 ARRDC4 ATP5MC3 NONO CRYM ADRM1 SYN1 RHBDD2 GPAA1 TUBB4B APLP2 CBR1 SYP LRWD1 GCAT ARL14 UBL5 DNAI1 HTR3A TUBB2A ARL4D EHBP1L1 TMEM141 NR4A3
CHPF PHOSPHO1 TINAGL1 SCRT1 IER3 NGFR DUSP12 SEPTIN12 MTSS1 CCND3 SMIM29 GPRC5A EZR SOD2 TUFM MDH2 PLIN3 UBL7 EFNA3 MT1G NANS SUPT5H SNCB PLEKHF1 TUBA4A
DCXR A1BG C1QL1 RND1 RPL19 SNRPD2 CCS SLC18A3 HDAC5 SEC14L5 RPL37 UBL4A CLTB PRDX5 RPL35 CNN1 CLEC11A MT1H HS3ST6 GABRD MFGE8 SREBF1 FXYD7 PLEC LYPD3
DRAP1 PGP BOP1 HAP1 SF3B5 NFKBIE CGREF1 KCNQ2 RNF24 PTPN1 RHOC CDC37 COPE PPM1J HLA-A GM2A GSN REEP6 VAT1 NDRG1 HID1 PPP3CA HES7 SLC2A3 EIF3C
HES6 COL26A1 MKNK2 MYL12A EMD KHK ETHE1 ACOT2 MAFK TSEN54 BCL2L12 ZNF114 TMEM198 TUBB2B TXNIP CRTAC1 DEF8 DAGLB RNF138 UBXN1 FRMD8 CRISPLD2 RPL32 MAFF METRN
C11orf96 RNF181 DHDH GDE1 SERTAD1 MAPK8IP1 SLC35H1 SURF1 GAPDH CYSRT1 CARD19 MRPL41 MAP3K14 TMEM256 TAF10 ATG4A OXLD1 CD70 NDUFV1 MAP1LC3B2 RGS3 PCDH1 HRH3 SLC17A7 TMEM184B
PPP1R35 RNF114 RNASET2 BIRC3 JMJD6 SLC39A3 MAP1LC3B KATNB1 CYTH4 RPS21 CARHSP1 PLAUR COX5B YIF1A TJP3 RALY RBP5 DFFA SARAF ELOVL1 CDK5 JUND SLC25A19 GNAI2 MT3
OSBP2 TENT5B HBEGF EPHB3 MRNIP GPX3 IMPA2 ALAD PGF DUSP5 RUNDC3A MFSD12 DRD2 MVB12A EIF4EBP2 UFSP1 IMPDH2 NKD2 SOWAHC ACTN2 NCAM1 TEAD4 RIMKLA NR4A1 BSG
MYL12B TMEM86A CRLF1 PCID2 TK1 SYT7 N4BP3 IL11 PEX16 PARP16 S100A9 IPO13 MARK4 TPRN ARFGAP1 RPS28 ASB6 PRKD2 IDH3A SFTPA2 TSC22D4 SPSB2 PPY SPANXN3 ZNF280A
NDUFA3 ABHD2 TGFB1 CEP19 C19orf73 PTMS AURKAIP1 TACC1 WBP2 ATP6V1F PSMG3 SDHAF1 VDAC2 PTGS1 MPV17L2 MUC5AC TMC8 ADCK5 CYSTM1 COLEC11 MCAT CDK2AP2 C19orf81 FAM53C ATG2A
RSPH1 HLA-DMA RELL2 PLA2G15 RPL26 EIF3H CEP131 APEH TSPYL2 ENAM CHST12 UBE2S TMEM120B KCNG1 MIDN CEBPB EIF3K PER1 IL24 NLRP1 PTRH1 BBC3 SLC38A10 ARHGAP26 SIRT7
IGSF8 PRADC1 NATD1 C2CD2L SERTAD2 SLC6A8 HDAC3 RPS27 DHPS HSD17B4 MRPL36 CIAO1 INTS5 IGSF9B PI4K2A ZMAT5 SPATA2L METTL23 WRAP53 ROPN1L FOSB CD82 GGA1 ARHGAP9 FHOD1
NDUFV3 SEPTIN4 NAA10 NDUFB10 MAX TNFRSF9 NOC2L MMP15 PREB AAK1 LYPD5 SSR4 AMDHD2 POLR2F GPAT4 INPP5K PSMD3 TUBGCP6 RGS16 TUSC2 HPCAL4 EHD4 ZDHHC3 ACAP3 RNF126
PRDX1 ATP6V0C PIGH GDAP1L1 CSRNP1 PLCXD2 ATG4B POLR2H PLEKHB2 ATP6V0D1 SIRT2 CD55 RPL37A NUDT22 CXCL8 LSR GRB2 RAB3A SAP18 LAMB3 CPLX1 IRAK2 EEF1AKMT4 PYGB TXNDC17
EMC9 MAPRE2 OAZ2 HLA-E KDM1A HMOX2 EPAS1 SIRT4 DUSP18 YKT6 ARG2 AKR1C3 INKA1 PAQR4 EPHB6 TOM1L2 KLF2 LRRC59 PSMB9 PCMT1 SH2D4B CHLSN PPP1R3C ARMC7 SIGIRR
AFTPH ACYP2 ARSA TNFRSF12A ABHD17A LRRFIP1 CHRNB2 UBE2QL1 SNAP29 SLC66A2 IFIT5 GOLGA7B PITPNM1 NECTIN2 WSCD1 PRKCG SLC1A4 FAU GNB2 ETFBKMT ZMYND10 ARC TALDO1 ETV5 APRT
VWA5A RFPL4A ALKBH5 EXOSC4 COL5A3 CLBA1 UBE2L6 OGFR BAK1 SNN FOS SLPI ABTB1 SCYL1 RAB24 FOXO1 STC1 HPSE SNRNP25 DRC9 FBL ZFP36 SLC25A4 CACNA1G APLP1
PDRG1 TUBA1A RPUSD1 DLL3 RPL15 DAPK3 ARRB2 RARA ETV7 NTMT1 SPATC1L CARMIL2 TKT MRPL55 FAM86B2 CCDC28B GNG7 PAIP2B NKIRAS2 SHB C19orf53 CALCOCO2 P4HB RABAC1 SLC35C1
ABAT STK17A PLAT SMAP2 POMGNT2 ERCC2 ENKD1 SLC38A1 RPS25 KRTAP2-3 PTH2 GALK1 RPS19 DAD1 ETFB PMVK STUB1 POLR2J STX10 CLCNKA ZMIZ2 CYTH3 S100A4 MAMSTR CREB3L4
C11orf24 SLC6A3 MSX2 SCG2 NIT1 PODXL FAM187A RHPN1 SHOC2 ZC3H12A OSER1 NSMF SLC16A3 YPEL3 EIF1AD ID4 KREMEN2 RMC1 FXR2 PDLIM4 KLF15 FLYWCH1 C1orf226 RPL8 EDF1
SACK1G ZNF184 PHKG2 NBPF12 SHISA7 ZCCHC17 SLC52A2 FAM229B MFSD2B SEC11C RRAGA FSTL3 FLNB ADCY9 HOOK2 SUN1 STAT3 GPS2 IL32 MICU1 CPA2 UBALD1 TPI1 MED29 PPFIA3
PPP1R1A FAM43A ZNHIT2 CDH15 SLX1B SYNJ2 HSPA12A AGPAT1 UNC5B HEXB MAPK8IP3 PYCR3 DGCR6L CRYBG2 PGM2L1 TTYH2 CTNNBL1 SLC25A23 ZNF669 CYTH1 MAPKBP1 INPP5A TMEM158 MICALL2 MOB2
TRAF1 GCDH CALM3 CYP1A1 TRAF4 RFX2 DOP1B ESS2 CNFN TRPT1 TMEM177 TMEM145 PLXNA3 TPTEP2-CSNK1E MPC2 SLC35D4 DNAH10 ZNF526 SRCAP LPCAT3 CDK5R2 RNASE7 UBALD2 PITRM1 ACHE
TXNRD1 UQCRC1 RIMS3 NPAS1 TAC4 NDUFAF3 RUVBL2 HMOX1 GDF11 SLC30A3 POFUT2 HLA-F PPP1R18 FLYWCH2 ACAA1 STARD10 STMN3 NXF1 ELOA EVI5L NOVA2 MAN1C1 MTURN RPL10A ZDHHC11B
RGS10 CLIP2 DUSP2 UFD1 ATP5F1B GIPC1 TDRKH PPP2R5B LCMT1 CBX4 PLD3 NAT16 PLOD1 RPL29 SLC35E4 BMERB1 CDR2L STARD3 SBSN ITGA7 ACOT1 ZNF593 CHTF18 GADD45B PLEKHO2
RNF216 MAST3 BRINP1 SCAP OVGP1 SPATA33 LGALS1 PAG1 YIF1B MALSU1 ABCA7 NKAP LMBR1 ETNK2 MEAK7 BIN3 CHCHD6 PSMA5 KANK3 CXXC1 TMEM200A RAET1G JMJD4 PHETA1 AGRN
LFNG BRAT1 SMPD1 CASTOR2 CD44 ISG20L2 ZMYND19 SCN3B PRKAR2A KLF16 RPS6KA1 PPDPF ESRRA DNTTIP1 BUD23 ANG RAB11A CCDC134 LENG1 PPP6R1 HEXIM1 TAOK3 EXTL3 MRPL37 PXMP4
SLC27A5 CCNYL1 FBXO31 COQ8A SPAG4 NEDD4L SKI NQO2 SORBS1 CDC42EP2 MTMR14 TRMT112 CHKA HEY1 BTG1 EMILIN2 SNAI1 SERINC2 DCTN3 SNAPC2 KHDC1L EIF3L DGAT1 POLD4 SDF2L1
ERRFI1 NAPSA RTN2 VRK3 L1CAM GPC2 KIFC2 ADARB1 BRI3BP PROSER2 HIP1R NEBL DOK5 CDKN2D RNF145 MPC1 ADIPOR1 TMEM179B EPHA2 SLC25A44 CBARP HOOK3 SPANXB1 CLSTN1 MRPL4
STX1A TBCC NKIRAS1 IFI6 SBF1 PREX1 KLHL25 RRP7A CTSH TRIM27 SH3PXD2B SLC39A4 BMP6 PELO LMTK3 FTL POU2F2 SLC27A4 VCAN EHD3 PPIB MLF1 RHOBTB2 PMAIP1 SELENOI
SMG7 RNF31 SYVN1 OPN3 ARID3B ORAI1 ASIC3 PRMT2IP TMEM59L FRG2C NCOA3 SNTA1 GIT1 BCAP31 SGTA INTS11 UBTD1 GADD45A SLC30A2 FLCN CKMT1A GPAT3 SERINC3 PHF1 GDI1
PHC2 SNX11 SPPL2A INAFM1 TBC1D24 PSMD2 SWI5 VPS37B LRRC46 DPCD WFDC2 MOGAT1 EIF4A3 LSM10 EPOR HAGH SERTAD3 RPA3 TIGD3 ZNF28 RPL5 TENT5C SYS1 ANKRD39 GNAZ
JARID2 NEURL1 LGMN COPG2 RITA1 C22orf23 ANKRD1 PKN1 FGFR1 LIN37 BCL10 METRNL UBE2O TCF15 CYB5R1 FBXL18 BICDL1 CLDN4 SPRYD3 MCOLN1 PRR5-ARHGAP8

Decreased expression (1175):
SERPINH1, TRIP6, AP1M2, CLPTM1L, PCLO, TYMS, DTYMK, HDGF, TUBB, EDN2, PDLIM1, FHL2, TMSB4X, KRT75, KRT81, FSTL1, CENPM, LSM7, SUMO2, PMF1-BGLAP, S100A2, CRYAB, TGFB1I1, MFAP2, PCBD1,
SCARA3, CMTM3, TAGLN, ANP32B, HAPLN1, HSPB1, IRAK1, HRNR, PHF19, BIRC5, CDK4, PSMB5, FUCA2, COMT, ADI1, GNAS, RAB34, SMARCB1, C12orf57, MRPS7, NNMT, RAN, CCDC80, SPARC, TXNRD2,
MDK, SRI, GSDMD, TPM1, TFDP1, STMN1, AMIGO2, KLK6, PCLAF, ANXA10, KPNB1, NEK6, ARPC1B, CCDC9B, ANXA8L1, DNPH1, ACKR3, CKAP4, COMMD7, MTHFD2, CHRAC1, TSPO, GPC1, HNRNPC, TLE5,
UNC13D, HNRNPD, EIF4G2, RANBP1, SYNPO, MAGED1, RAB15, RAB32, NME4, CCDC102A, KEAP1, KCNMA1, RPS27L, CAMK1, MARVELD1, C1orf53, C1orf198, XRCC6, GNB1, AXL, USP5, STOML2, MARCKSL1, PFN1, PTMA,
HDDC2, HDGFL3, RBX1, CSE1L, TXNDC5, SHISA5, CDK2AP1, HOMER3, PLEKHJ1, SRSF3, COMMD4, FIS1, HCFC1, APEX1, LOXL1, HINT1, TRIM16, MTHFD1L, CKS1B, TPGS2, HIGD2A, NAP1L1, ALDH3B1, MMP2, NUCKS1,
NPM1, RPS23, DHX15, SHMT2, FRMD6, CTSC, HSP90AB1, ITPA, C1orf216, PARVA, BABAM1, TP53I3, TNNT2, MTCH1, TUBB6, NDUFB2, CHCHD5, CD151, UBE2C, MOV10, FOXS1, CXCL14, GTF3C6, RHNO1, BEX3,
PPP1R14B, MAB21L4, MTA3, VOPP1, CC2D2A, CCNB2, ACTN1, RHOBTB3, SRMS, COL16A1, RNASEH1, DDB2, GLS2, SNRPC, HAX1, ATN1, PTRHD1, SUN3, JTB, MCM3, GPX1, BID, IPO4, NSD2, MAGED2,
CENPF, TUBA1C, NDUFS3, TUBA1B, SYDE1, SDC1, COL1A1, MYBL2, SNX5, NPPB, MRPL9, SSRP1, SELENOH, NUPR1, PGM1, NCF2, ANAPC16, CSDE1, ENO1, PHPT1, ZNF580, EEF1A2, DDTL, STRA6, UBTF,
THY1, UQCC2, RBP1, KRT80, CTPS1, DYNLL1, HMGB2, RNF103-CHMP3, CHURC1-FNTB, SERTAD4, LYRM4, ANO2, KIF4A, TRIR, DNAJC9, PEF1, NQO1, TRPM2, HDAC7, YBX3, LOXL4, SIRPA, TOP2A, DDX54, KCNJ3,
IDH3B, MCRS1, REPIN1, LRRN1, SMIM10L1, PSMB6, HIRIP3, ID3, ST6GALNAC5, SEPHS1, ZNF428, MBOAT7, PARP2, DNAJC8, DHRS4L2, PACSIN3, LYPD1, HNRNPAB, CMBL, MCM7, CNN3, CNPY3, SLC12A7, NFKB1, EVA1A,
ILF3, GPX8, CAPNS1, TSEN15, HSPBP1, RBBP4, NDST1, TRIM5, CAPN2, SUGCT, SMYD5, PHLDB1, LTAP1, HRCT1, PHGDH, SRSF7, DYSF, SDR39U1, RPLP0, PLP2, RBM10, RPL22L1, PDLIM2, HNRNPUL1, PCBP1,
MYL2, KTN1, MAGEA3, PRR5L, SLC6A9, TAX1BP3, DHRS4, OLFML3, BOD1, CENPN, UBE2E3, PLAC8, CTDNEP1, ARHGEF40, RCN1, RCC1L, DOCK2, COA4, BAX, UBE2E1, CRTAP, DLG5, WNT6, MRPS18B, SHCBP1,
RNASE12, MRPS16, TMPO, TGFBI, TP53, UFC1, URGCP-MRPS24, TNRC18, TIMM13, CUEDC1, DUT, DAZAP1, CHD3, ATP5PB, RXYLT1, PSMD8, WNT5B, AURKA, LDHB, C5orf46, CDCA3, XRCC5, EI24, PXDN, ITGAE,
ANAPC7, DLGAP5, SMG9, PFKL, MEPCE, PTPRA, FOXD1, CALM2, PXMP2, RNF7, QPRT, UTP20, HSPA8, SPG21, C1orf122, DMAC1, SPAG7, RFLNB, PLPP4, PSMC3, TMEM98, CIAO2A, VPS35L, ATP5MC1, ALDH18A1,
ECH1, SYTL1, EEF1A1, ZXDB, MSANTD3, LSM5, CISD2, ANXA3, SGCB, LAMA5, KCNN4, PHF5A, POLR1B, MCM5, IGFBP5, DDX60L, PARVB, RBMX, MCM6, SOAT2, COX8A, MELK, IFRD2, CHCHD1, NADK,
TMEM268, ACAA2, MRAS, TCF25, BANF1, CANX, TMEM45A, EIF6, BAG2, NASP, TUSC1, NACA, SNX3, NCSTN, TNNT1, MED16, SZRD1, PTPN18, RPS20, PDCD5, SNX17, EDARADD, ARID1A, SLC25A3, RPS27A,
VIM, KCTD15, SET, MFAP5, MED24, FZD2, SH3BGRL, TCP11L1, CCT3, SPRYD4, TOE1, DPEP3, FST, EMP3, NUDT15, PEA15, FBLIM1, WDR18, SLC25A26, SPAG5, RBM14-RBM4, DNAJA1, CCT6A, CENPH, APOBEC3C,
PYCR1, MOB1A, TPGS1, DNMT1, CNDP2, KIF20A, MCCC2, PHLDA3, CALB2, SUV39H1, SRP14, BUB1B, IPO11, CRTC3, FLII, SUPT16H, RAB43, RBM3, NCAPH, CZIB, EPC1, SMYD2, TM9SF4, NELFCD, ZNF827,
ALYREF, TPST1, SDHAF2, MBNL1, CBX5, RCCD1, SMARCD1, SDC2, P3H3, LARP6, ITGB5, ZWINT, TMED4, CDKN2C, DNLZ, HDLBP, RPN2, NCAPH2, RBMS3, CD164, GPATCH4, DPYSL3, MOB3B, LTBP3, HNRNPK,
CRABP2, COL4A2, RBPMS2, CALD1, S100A10, MTHFD1, RPN1, UQCRQ, ADAR, ERG28, ATP5F1E, TIMCC, JPT2, TLN1, LCTL, NDUFAF8, POTEF, SLC35B1, SSH3, ERBB2, CENPX, RPS12, ABLIM1, PRKRA, URI1,
PSMA1, DNAJC11, DMKN, TPM4, NDUFS2, SCHIP1, PKN3, MMP24, SACK1H, PON2, CCDC50, PPP1R13L, FOXF2, FAM219B, NDUFS6, DBN1, TZMP1, APOBEC3B, NDUFS5, NCS1, SNAPC5, PMEPA1, UBE2D3, PLK2, C22orf39,
HSPD1, TMPRSS4, TACC3, USP22, IQSEC2, CENPA, GID8, GAS6, DEK, RPS3A, MAPK1IP1L, MED28, LMAN2, QKI, USP13, PPIL1, EIF2B5, ERH, SCRN1, DDX17, CCNB1, TMED10, ANXA2, COPZ2, WDR13,
TNS1, PSMB8, ZC3H7B, DNAJB12, PEMT, C19orf33, CDCA8, CUX1, LRIG3, OGFRL1, HSPB8, WDR33, BABAM2, MICOS10, MGAT4B, ZFPL1, ATP5MF, VPS72, PIGW, SF3B3, ANAPC15, PPIH, LRR1, SDK1, FANCD2,
WSB2, HACD1, MAPK12, ZBED3, SYNJ2BP-COX16, PCNP, TNS3, USF2, PAICS, FAAP20, EDIL3, CCT5, CCNA2, MAF1, TMEM97, FJX1, NBDY, BCAT1, TUBA3C, VSTM1, NHP2, WNT11, UNKL, TLCD3A, PTGFRN,
SKA2, FOXM1, PPP2R1A, GPR176, RABL6, SCCPDH, ATPAF1, ARF5, YDJC, NUDT8, MAP4K4, PSPH, POLA2, SND1, AVEN, FKBP3, ABCC3, C1QTNF2, MRC2, RBM39, CIAPIN1, FAM111A, MZT2A, ECHDC1, MTLN,
GSTZ1, ELP6, ARHGEF17, SPATS2L, TMEM106B, MICALL1, FNDC3B, L3MBTL2, UBAC1, MMP23B, NDUFA9, TRO, PTPN21, RABL3, HNRNPH3, GPC6, TREX1, PRMT2, TMA7, CCNI, PSMG2, TRAF3, QSER1, CCND1, NEDD4,
OXCT1, MISP, CCNG1, NIPSNAP2, PRKAR1B, RPS29, TUBGCP3, RPL30, TTF2, MPDU1, EXOSC1, TMED1, ZPR1, RPL34, UNG, NPM3, DXO, MRFAP1, BLOC1S6, ASXL1, COPS9, UQCR10, MMP14, PSMD14, FN1,
USP1, UROD, DZIP1, TMEM123, MDFIC, NT5C, MN1, NNT, OCIAD2, MAGEC1, DENR, IL7R, DERL2, FXN, TOMM22, AAR2, MAP3K20, LRRC47, MKKS, HMGB3, UHMK1, TRA2A, PPP4R3A, ATP5MC2, UBE2Q2,
LIF, CDC45, SIVA1, SERPINB6, LMNB1, CAPZA1, RARRES2, NTM, LEPROT, ARHGEF1, TPM2, STARD8, CENPV, MED12, UXT, ALPK2, PPIA, STAU2, COA6, MSI2, CTDSPL, KIF2C, SNX7, FXYD6-FXYD2, HNRNPA2B1,
PEBP1, PPM1M, IGFBP7, CUL4A, COL8A1, PRNP, KHDRBS1, IFNGR2, PTBP1, DTX3, ZMYM3, IAH1, ELOVL6, TARBP2, NDUFA6, BCLAF1, TEAD2, LRFN4, RAB1B, METTL9, DNPEP, ADD1, IPO8, ACOD1, RRM1,
PDIA6, KCTD14, TRIP13, PCBD2, CAV1, PDCD2, AP1G2, HOXB3, TP73, TOMM5, GINS3, MGST1, CCL3L1, DARS2, SAFB, KBTBD4, TCF7L1, TMEM223, DERA, PRKDC, STK25, BRK1, TAF9, ELAVL1, SRSF2,
CDC42, ZNF219, ST20-MTHFS, CDK1, ITGBL1, GTF2IRD2B, GLI2, THOP1, IFITM3, FCGRT, RBM12, SSR2, MRPL20, CDK14, LAMTOR4, VAMP5, TMSB15B, PHETA2, WDR6, TRIB3, OSTC, RTF2, ERFE, CMAS, DCHS2,
PODNL1, YWHAE, ARHGAP11A, LRRC75B, TAPBP, RBBP8, FBXW4, LAPTM4B, WTAP, NDUFA10, GPR39, ATRX, LINC02762, WDR77, MAGOHB, DCTD, PSMC5, SRSF9, CBX3, BMP4, PSORS1C1, SCX, CCDC22, SLC5A6, LIMD1,
XBP1, YAP1, AK4, ING4, CDCA5, PCBP4, ARPP19, EPB41L2, HOXA10, CASP4, ARHGEF39, RPL6, GABARAP, MSL1, DCAF15, ZCCHC3, VAMP8, SEM1, UBE2L3, NEDD8, SRSF4, CTNNA1, RAMP2, ANXA1, PRICKLE2,
GP6, THOC6, URM1, PFN2, HPS4, RNASE3, DMTN, CYBRD1, AKT3, PFDN1, MYCBP2, CLCF1, TMSB15C, ARMC6, KCNK1, CPNE2, INPPL1, NPC2, CUTA, SP100, JADE1, BOK, MAGED4B, PLPP3, GUF1,
VBP1, FIBCD1, TBCD, CDK6, FEN1, RAD21, KIF23, PTP4A3, PRC1, ARPC2, GPNMB, SPATS2, SFXN2, COX7A2, ERAL1, SLC7A11, DUS3L, NUP62, EWSR1, RPSA, RBM5, RPL39L, TRAM1, MTHFD2L, MRPL48,
TMED9, TOR1AIP1, PPP4R1, DUS2, ANXA4, MAGEA8, UBE2K, NREP, SYT17, UCK1, RASGRF1, TMEM126A, BNC2, STRN4, PPIE, UCK2, POLR2M, B4GALT2, HMGA2, HOXC11, RNPS1, DUSP28, LSP1, NFYC, MRPL33,
CIZ1, USP11, OVCA2, ARF3, SENP6, PLK1, SEMA4C, ANP32A, PAGE2, U2AF2, STMP1, TRIOBP, C8orf82, CNOT1, RPS13, CIRBP, COL12A1, MZT2B, NUP42, EIF3J, REEP3, RSF1, TPD52, HINT3, IMMT,
ARFGAP2, IPO5, NRG1, PYM1, FDPS, ZNF467, SETD7, RSPO4, FOXP1, MRPL50, RANGRF, ANKLE2, TNIP2, MAGEA1, DKC1, S100PBP, AK5, EIF2S2, RPS4X, DDX5, TMX4, CYFIP1, DMAC2, HYLS1, SHROOM3,
FADS2, STAT6, OCIAD1, RAD23A, TIMM10, CMPK1, MKI67, SMARCC1, TOR1A, P3H4, UBE2Z, COMMD1, LRRC41, NACA2, TYW3, EPB41L3, RPL12, RTL8B, FASN, SHOC1, RNASEH2B, PALM, EID1, DTX3L, SH3GLB1,
SSU72, HP1BP3, HNRNPU, GINS2, ZNF655, RPE, GTSE1, IL31RA, RABEPK, NMU, CTSZ, ABHD14A-ACY1, ATG10, SFPQ, CTBP1, DELE1, INTS9, MRPL14, UBA3, ZFHX3, SFXN5, RAVER2, LRP12, EPDR1, ZNF33B,
PDAP1, KIF11, ARLN, RANBP3, PPIF, RASL10B, MRPL15, PRKD3, S100A11, BMP5, CDHR1, IVNS1ABP, PCIF1, HSPE1, FAM120A, POM121C, PIGT, PKP4, TMEM109, GSTM4, PLCB2, SOX12, C6orf15, HSD17B11, CLNS1A,
P4HA2, GMPR2, VDAC3, TGFB2, FAM171A1, JDP2, GPR87, MYO19, IRS1, PLS3, TSPAN6, TMEM230, NDUFC1, DEPDC1B, RNF135, MRPL12, PRAME, TARDBP, SORBS3, NCK2, LOX, MRPL3, MAPKAP1, EDN1, MAEA,
TACR1, MRPL49, MESD, LUC7L, PCSK7, LSM6, CTSL, TTC31, TCEAL4, NCOR2, TVP23C-CDRT4, PRDX3, ARHGAP31, ADNP, KNSTRN, MRTO4, EVL, PNN, TNNI3, ARHGEF19, TMEM147, CDCA7, HERPUD1, FTSJ3, ARSI,
CHD6, PBK, F2R, NME6, PDXK, FUS, MINDY4, GNG5, MORF4L1, TPX2, CFH, TOR4A, POLE4, B9D2, UGDH, PLAGL2, FGF1, KRT14, UGP2, MSMO1, CHST3, ACTR3, PBDC1, HNRNPR, DRC8,
LRP3, C1QTNF6, OSBPL10, TAF9B, STAMBP, BCKDHA, CDCA4, LIMS1, ANKRD2, EPS8L2, TSR2, B2M, NUDT3, BMPR1A, LZTS2, YWHAQ, DNAJC15, CREBBP, ACIN1, GSDME, SPATA20, PAPOLA, P4HTM, TMEM271, GSG1,
SMIM19, PIANP, PIK3R4, RBM8A, CRMP1, SLC6A16, LIMK2, PKIB, MAGEA12, SMIM7, FAM110D, HTATIP2, ANKRD44, RBL1, PSMA4, CKAP2L, WWP2, CUEDC2, DNAJC5, RAB7B, SNRPE, MGAT5B, ZBED1, KAT5, TSC22D3

Set: AE-39-DG66_0.1uM
Dose=0.1uM, (E)-3-[4-[[2-(5-fluoro-1H-indol-3-yl)ethylamino]methyl]phenyl]-N-hydroxyprop-2-enamide, Histone Deacetylase (HDAC) Inhibitors targeting HDAC9, HDAC5, HDAC7, HDAC8, HDAC11, HDAC10 (Novartis, 11035592)
Link: https://pubchem.ncbi.nlm.nih.gov/compound/11035592
